Organism: Homo sapiens
Source: Harmonizome dataset LINCS L1000 CMAP Signatures of Differentially Expressed Genes for Small Molecules
Set type: small molecule perturbation
Association: gene-small molecule associations by differential expression of gene following small molecule perturbation
Measurement: gene expression by L1000 assay

Increased expression (60):
1060P11.3 ACSL1 AKR1C2 AMACR BBOX1 CALR CES1 CLDN3 CNPY3 CYFIP2 DDIT4 EML3 ERBB3 FDFT1 FOXO3 GREM1 H2AZ2 H2BC8 HERPUD1 HLA-DQA1 HMGCR HMGCS1 HNRNPA1 HYOU1 IGFBP2
IGSF3 LY75 MAGEA3 MAGEA6 MAN2A1 MAP7 PCK1 PCK2 PDZK1 PER1 PIK3R1 PRSS21 PRSS8 RAB17 RGS1 RNMT SC5D SCD SCNN1A SELENBP1 SERINC5 SHTN1 SLC11A2 SLC26A2 SLC39A8
SLC7A11 SMC1A SORBS3 SQLE SSBP2 TMT1A TNS1 TNS3 XIST ZFP36L2

Decreased expression (69):
ALOX5 ATF3 CAST CAV1 CCN1 CCND1 CD59 CEMIP2 CLTB CPE CXCL8 DHRS2 DKK1 DKK3 DLK1 DUSP6 EIF1AY EMP1 EPHA2 FAIM FHL2 FOSL1 FST G0S2 GABRP
GPX1 GSTM3 HLA-DQB1 HSPA1A ID3 IER3 IFI6 KRT13 KRT5 MEIS2 MIA MMP7 MYBPC1 NETO2 PDLIM1 PEG3 PHLDA1 PHLDA2 PKIA PNP PRKAR2B PRR7 PTPRN2 S100A10 S100A2
S100A7 S100A8 S100A9 S100P SERPINB1 SERPINB2 SLC35G2 SPRR3 TFPI2 THBS1 TM4SF1 TMEM158 TMEM45A TPM1 TRIB2 TSPO TUBB2A U2AF1 VCL

Gene list: BRD-K37991163_-666_HEPG2_6.0_h_10.0_um
